Mitomycin C-0.5 mg/kg in Saline-Rat-Bone marrow-3d
Rattus norvegicus, Enrichr library DrugMatrix

Set type: genes differentially expressed in rat or human cells and tissues after a compound
Resource: https://ntp.niehs.nih.gov/drugmatrix/

Up-regulated or higher (331):
Lcp1, Cyb5a, Sh2b1, Rasa3, Ddx24, Inhbe, Oser1, Emc6, Dusp2, Scn4a, Rab8b, Lamp1, Akap4, Papss1, Atp5f1d, Rgr, P2rx2, Jagn1, Cd320, Pfkl, Gss, Map2k5, Stx1b, Map3k12, Adam10,
Psma1, Smox, Tsc22d1, Nme1, Gch1, Hnrnpf, Slc4a1, Ctsh, Slk, Ccr5, Pcmtd2, Pabir1, Dazap1, Kcna2, Npy, Abi1, Glod5, Ampd2, Acta1, Cish, Hrk, Mcpt1, Dhrs1, Phospho1, Jkamp,
Leng9, Pecr, Kmt2b, Map4k3, Jchain, Il2rb, Psmd3, Prf1, Lbr, C1qc, Isca2, Capn15, Selenbp1, Hpn, Sike1, Hrg, Folr1, Rrp7a, Vim, Mpst, Smad5, Pld2, Spc24, Farsb, Cmtm7,
Ptpa, Shmt2, Plcl2, Foxm1, Glmp, Adora3, Gldc, Asxl1, Mbd3, Kifc1, Smco4, RGD1561181, Asic3, Atp1b3, Cxcl12, Cyp1a1, Septin5, Prc1, Rps7-ps20, Thpol1, Tnfsf12, Cnn2, Atp1a3, Inpp5f, Clybl,
Polr2f, Mvk, Prr13, Ddx42, Slc6a8, G3bp2, Ctbp1, Hipk1, Polr2i, Cs, Trir, Rbm3, Pts, Tacr1, Jun, Fermt3, Ncoa3, Tp53, Vipr1, Rai14, Dohh, Hspa5, Ptpn7, Fam111a, Scamp2,
Tpm4, Mov10, Sars1, Tuba1b, Dapk1, Lgals3, Tln2, Chrna1, Rmnd5a, Ypel4, Ddx27, Hal, Deaf1, Ccng1, Ptafr, Fam76a, Stmp1, Slc7a12, Prpsap2, Gsta2, Muc17, Tnf, P4hb, Ndufb8, Mybl2,
Lrba, Hmox1, Tk1, Tln1, Exosc2, Ndufs7, Cenpt, Pom121, Brd2, Bach1, Zranb3, Iah1, F5, Lsm12, Baat, Adra1b, Exoc3l4, Ybx1, Pkd2, Cavin2, Med1, Trnt1, Acyp1, Alox5ap, Pla1a,
Hfe, Snx3, Hemgn, Cpeb4, Anapc2, Slc14a1, Pycard, C1qb, Limd2, Vps51, Abhd8, Tpsb2, Mrps11, Faap24, Nlgn2, Alox15, Adora1, Gatad2b, Kti12, Plac8, Mrfap1, Gypc, Pgap6, Apoa1, Mgat3,
Rhoc, Fth1, Tarbp2, Rapsn, Fmnl1, Adgre5, H2az2, Myo1g, Iqgap3, Psmd11, Chst10, Rps5, Pola2, Echdc2, Nptxr, Vcam1, Src, Cbln2, Hmga2, Pklr, Lypla2, Pip5k1c, Abtb2, Padi3, Mxd3,
Copb2, B3gnt7, Ucp2, Popdc2, Atp2b1, Banf1, Cbll1, Oas1k, Mylk2, Degs1, Ppp1r9b, Ubxn6, Drosha, Ibsp, Rpl29, Mgst1, Hcfc1r1, Serpina3m, Setd1a, Or1e35b, Mdc1, Lyz2, Pcna, Pcsk7, Mag,
Neu2, Adra1d, Creg1, Gda, Ptgds, Efnb3, Cxhxorf38, RT1-Da, Nrbp1, Chd4, Arhgap8, Prdx1, Rpl6, Sert1, Ppp1r18, Cdc42ep3, S100b, Selenop, Fhl1, Lgals3bp, Eef1e1, Vwf, Foxa3, Ncaph2, Rpl10a,
Ptprj, Orm1, Etnk1, Khk, Serpini2, Usp7, Ghdc, Rps15, Katnbl1, Bcas2, Dpf1, Hmgb2, Nedd4, Csrp1, Lgals1, Nmnat3, Usp2, Msrb1, Prelid1, Rab11b, Alpk3, Otud3, Fgl2, Cotl1, Mmp2,
Prr14, Prg2, Lage3, Ppp1ca, Per1, Eif4e2, Cndp1, Capn9, LOC120101643, Cdc25b, Gstp1, Dpm2, Slc7a7, Tmem41a, Amfr, Ppp4r3a, Slc6a18, Polr2c, Bsg, Or7a38e, Trak2, Srrm2, Cyp2c22, Spon2, Ptpn18,
Mrps5, Acta2, Mgat1, Cdc42, Cyp1b1, Ppm1f

Down-regulated or lower (269):
Zfp36l1, Arf4, Lyl1, Mmp9, Pdia3, Bnip3l, Ubl3, Pacc1, Hck, Snrpb, Rpia, Mthfd2, Rpl32, S100a4, Trappc13, Pnrc2, Ube2b, Eef1b2, Cib1, Tmem50a, Atp5f1a, LOC100912041, Cdv3l1, Arhgap4, Lcn2,
Gmfg, Fundc1, Calm3, Gpnmb, Nup210, Jak3, Tmed9, Pik3cd, Actl6a, Glcci1, Tmem183a, Srgn, Thada, Ctnnal1, Hnrnpm, Ptpn6, Rbm39, Itpa, Cd74, Bzw2, Ybx3, B3GNT1, Dek, Sfpq, Kel,
Mrpl17, Sf3b2, Cdipt, Vdac3, Cnp, Arid2, Nfe2, Racgap1, Emc10, Snrnp27, Tmed7, Pmpca, Hopx, Stk10, Ube2j2, Slc30a9, Cfl1, Dnajc9, Txnip, Ca2, Mier1, Rnf10, Ints13, Lsp1, Tcp1,
Gbe1, Ap2m1, Trim27, Rpl12, Atp6v1a, Lig4, Pdcd2, Swi5, Tubb5, Hspa8, Chmp5, Gpsm3, Rack1, Timm23, Rbbp7, Ints14, Myadm, Cr1l, Rps8, Prps1, Tfrc, Sdcbp, Zfand6, Tubb4b, Rbis,
Taldo1, Commd8, Fen1, Zfp36l2, Mkrn1, Arhgdib, Prph, Chst12, Ndufa5, Eif4e, Calm2, Abcb10, Skap2, Ostf1, HIAT1, Mknk1, Afg3l2, Rpl23, Ap1s2, RGD1564906, Tyrobp, Snw1, LOC366772, Tpt1, Rpsa,
Rpl39, Ankrd10, Ankrd13c, Pcbp1, Gripap1, Vdac2, Phb2, Gabpb1, Rps10, Fam98a, Tbce, Cdkn2c, Polr2g, Tmem263, Son, Jade1, Hmgn3, Ccna2, Rsad2, Anxa1, Pnrc1, Immt, Ctnnbl1, Rassf5, Ctla2a,
Rnps1, Gusb, Rps11, Srsf5, Cnot10, Fbxo7, Hnrnpk, Msl2, Ip6k1, Selenof, Cd37, Spop, Haus4, Atp6ap2, Syvn1, Uhrf2, Sparc, Arl2bp, Zc3h15-ps3, C1qbp, Rsl1d1, Cdc50a, Tsc22d4, Tmcc2, Tprg1l,
Mmp14, Eif5, Sod1, Gpbp1, Col1a1, Notch2, Ddi2, Hmgn1, Tagln2, Lsm14a, Unc93b1, Atp5mc3, Cdk1, Dhrs11, Flna, Rps20, Mtarc2, Psma5, Pum3, LOC685548, Psmc2, Tspan3, Topbp1, Nme2, Slpi,
Incenp, Lsm5, Mrpl28, Tmod3, Cops4, Mta2, Kdelr2, Dnpep, Gars1, Ltap1, Xpo7, Cggbp1, Cnot8, Rps3a, Stmn1, Macroh2a1, Btf3, Snrpel1, Tardbp, Psmb3, Arl6ip5, Use1, Rbm10, Pgam1, Ldhal1,
Stk38, Xpo1, Clns1a, Tor1aip1, Serbp1, Akap17a, Casp2, Bpgm, LOC120102456, Cbfb, Rbm17, Fcnb, Sirt7, Smap2, Nedd8, Nup107, Ppp1cb, Ola1, Rps6, Hspe1, Txn1, Top1, Urod, Rnpep, Psma6,
Cxxc5, Uba2, Ldha, Snx5, Msl1, Sub1, Arrb2, Psmc1, Rps19, Wdr1, Stt3b, Arl5c, Alas2, Ndufa3, Anp32e, Cdk11bl1, Sptbn1, Pitpnb, Tmem14c
